# idazoxan-3088

Organism: Homo sapiens
Source: Harmonizome dataset CMAP Signatures of Differentially Expressed Genes for Small Molecules
Set type: small molecule perturbation
Association: gene-small molecule associations by differential expression of gene following small molecule perturbation
Measurement: gene expression by microarray

Increased expression (100):
- ABCB6 (ATP binding cassette subfamily B member 6 (LAN blood group))
- ADAM12 (ADAM metallopeptidase domain 12)
- ALDH1B1 (aldehyde dehydrogenase 1 family member B1)
- AMPH (amphiphysin)
- ANK3 (ankyrin 3)
- AP1S1 (adaptor related protein complex 1 subunit sigma 1)
- BLZF1 (basic leucine zipper nuclear factor 1)
- BTBD18 (BTB domain containing 18)
- C11orf16 (chromosome 11 open reading frame 16)
- CBX7 (chromobox 7)
- CD59 (CD59 molecule (CD59 blood group))
- CD84 (CD84 molecule)
- CDC14B (cell division cycle 14B)
- CDKN2A (cyclin dependent kinase inhibitor 2A)
- CEACAM6 (CEA cell adhesion molecule 6)
- CFAP70 (cilia and flagella associated protein 70)
- CHMP6 (charged multivesicular body protein 6)
- COBLL1 (cordon-bleu WH2 repeat protein like 1)
- CREM (cAMP responsive element modulator)
- CSNK1G1 (casein kinase 1 gamma 1)
- CYFIP2 (cytoplasmic FMR1 interacting protein 2)
- DPEP2 (dipeptidase 2)
- EDRF1 (erythroid differentiation regulatory factor 1)
- EPB41 (erythrocyte membrane protein band 4.1)
- ERN1 (endoplasmic reticulum to nucleus signaling 1)
- FAM3A (FAM3 metabolism regulating signaling molecule A)
- FAM50B (family with sequence similarity 50 member B)
- FBXO31 (F-box protein 31)
- FKRP (fukutin related protein)
- GAREM1 (GRB2 associated regulator of MAPK1 subtype 1)
- GGA3 (golgi associated, gamma adaptin ear containing, ARF binding protein 3)
- GNA11 (G protein subunit alpha 11)
- GOSR2 (golgi SNAP receptor complex member 2)
- GPR35 (G protein-coupled receptor 35)
- GSG1 (germ cell associated 1)
- HNF1B (HNF1 homeobox B)
- HPR (haptoglobin-related protein)
- IFIT1 (interferon induced protein with tetratricopeptide repeats 1)
- IFNA17 (interferon alpha 17)
- IGHG1 (immunoglobulin heavy constant gamma 1 (G1m marker))
- INO80B (INO80 complex subunit B)
- ITGB4 (integrin subunit beta 4)
- KCNK5 (potassium two pore domain channel subfamily K member 5)
- KCNQ1 (potassium voltage-gated channel subfamily Q member 1)
- KDM8 (lysine demethylase 8 (putative))
- KLF4 (KLF transcription factor 4)
- MAOA (monoamine oxidase A)
- MAP1A (microtubule associated protein 1A)
- MAPT (microtubule associated protein tau)
- MET (MET proto-oncogene, receptor tyrosine kinase)
- MPZL1 (myelin protein zero like 1)
- MTHFSD (methenyltetrahydrofolate synthetase domain containing)
- MUC5B (mucin 5B, oligomeric mucus/gel-forming)
- MUC6 (mucin 6, oligomeric mucus/gel-forming (gene/pseudogene))
- NABP1 (nucleic acid binding protein 1)
- NDUFAF5 (NADH:ubiquinone oxidoreductase complex assembly factor 5)
- NLRP3 (NLR family pyrin domain containing 3)
- NOP16 (NOP16 nucleolar protein)
- NQO1 (NAD(P)H quinone dehydrogenase 1)
- NTN3 (netrin 3)
- ONECUT2 (one cut homeobox 2)
- OR2H2 (olfactory receptor family 2 subfamily H member 2)
- PACS1 (phosphofurin acidic cluster sorting protein 1)
- PHC3 (polyhomeotic homolog 3)
- PIK3IP1 (phosphoinositide-3-kinase interacting protein 1)
- POU2F2 (POU class 2 homeobox 2)
- PPP2R2B (protein phosphatase 2 regulatory subunit Bbeta)
- PSG7 (pregnancy specific beta-1-glycoprotein 7)
- PTGES (prostaglandin E synthase)
- PVT1 (Pvt1 oncogene)
- RAMP1 (receptor activity modifying protein 1)
- RASGRP2 (RAS guanyl releasing protein 2)
- RBBP9 (RB binding protein 9, serine hydrolase)
- RUNX1 (RUNX family transcription factor 1)
- SERPINB13 (serpin family B member 13)
- SLC22A17 (solute carrier family 22 member 17)
- SLC24A1 (solute carrier family 24 member 1)
- SLC35F5 (solute carrier family 35 member F5)
- SNPH (syntaphilin)
- SOCS7 (suppressor of cytokine signaling 7)
- SPOCK2 (SPARC (osteonectin), cwcv and kazal like domains proteoglycan 2)
- SRF (serum response factor)
- STS (steroid sulfatase)
- SYN3 (synapsin III)
- TAGLN3 (transgelin 3)
- THAP9 (THAP domain containing 9)
- THRB (thyroid hormone receptor beta)
- TM4SF4 (transmembrane 4 L six family member 4)
- TNS1 (tensin 1)
- TPMT (thiopurine S-methyltransferase)
- TSPAN9 (tetraspanin 9)
- UPF3A (UPF3A regulator of nonsense mediated mRNA decay)
- URB1 (URB1 ribosome biogenesis factor)
- XDH (xanthine dehydrogenase)
- XYLB (xylulokinase)
- ZFPL1 (zinc finger protein like 1)
- ZNF219 (zinc finger protein 219)
- ZNF668 (zinc finger protein 668)
- ZNF702P (zinc finger protein 702, pseudogene)
- ZNF710 (zinc finger protein 710)

Decreased expression (100):
- ABCC2 (ATP binding cassette subfamily C member 2)
- ALPK1 (alpha kinase 1)
- ALS2CL (ALS2 C-terminal like)
- ANXA2P3 (annexin A2 pseudogene 3)
- AP5S1 (adaptor related protein complex 5 subunit sigma 1)
- ATG9A (autophagy related 9A)
- BBOF1 (basal body orientation factor 1)
- BICRA (BRD4 interacting chromatin remodeling complex associated protein)
- BIRC3 (baculoviral IAP repeat containing 3)
- CAMK4 (calcium/calmodulin dependent protein kinase IV)
- CCDC9 (coiled-coil domain containing 9)
- CD320 (CD320 molecule)
- CD3D (CD3 delta subunit of T-cell receptor complex)
- CHPF (chondroitin polymerizing factor)
- CHRNA9 (cholinergic receptor nicotinic alpha 9 subunit)
- CIDEB (cell death inducing DFFA like effector b)
- CLCN6 (Cl-/H+ antiporter 6)
- COL9A2 (collagen type IX alpha 2 chain)
- COLQ (collagen like tail subunit of asymmetric acetylcholinesterase)
- CPNE1 (copine 1)
- CTAGE9 (CTAGE family member 9)
- DCSTAMP (dendrocyte expressed seven transmembrane protein)
- DNM3 (dynamin 3)
- DNMBP (dynamin binding protein)
- DPY19L1P1 (DPY19L1 pseudogene 1)
- DUSP8 (dual specificity phosphatase 8)
- EDAR (ectodysplasin A receptor)
- ELOA2 (elongin A2)
- ELSPBP1 (epididymal sperm binding protein 1)
- ERI3 (ERI1 exoribonuclease family member 3)
- FBXW7 (F-box and WD repeat domain containing 7)
- FGF9 (fibroblast growth factor 9)
- FGGY (FGGY carbohydrate kinase domain containing)
- FHIP2B (FHF complex subunit HOOK interacting protein 2B)
- FRMD1 (FERM domain containing 1)
- GABPA (GA binding protein transcription factor subunit alpha)
- GABRA4 (gamma-aminobutyric acid type A receptor subunit alpha4)
- GBF1 (golgi brefeldin A resistant guanine nucleotide exchange factor 1)
- GDAP1 (ganglioside induced differentiation associated protein 1)
- GJA1 (gap junction protein alpha 1)
- GK3 (glycerol kinase 3)
- GTF2IRD1 (GTF2I repeat domain containing 1)
- HIVEP3 (HIVEP zinc finger 3)
- HLA-DMB (major histocompatibility complex, class II, DM beta)
- IL1RAPL2 (interleukin 1 receptor accessory protein like 2)
- INF2 (inverted formin 2)
- IPPK (inositol-pentakisphosphate 2-kinase)
- JAM2 (junctional adhesion molecule 2)
- KLF3 (KLF transcription factor 3)
- LILRB4 (leukocyte immunoglobulin like receptor B4)
- LINS1 (lines homolog 1)
- LOC730101 (uncharacterized LOC730101)
- LRP3 (LDL receptor related protein 3)
- MAST3 (microtubule associated serine/threonine kinase 3)
- MILR1 (mast cell immunoglobulin like receptor 1)
- MIR22HG (MIR22 host gene)
- MLPH (melanophilin)
- MREG (melanoregulin)
- MRM1 (mitochondrial rRNA methyltransferase 1)
- MVD (mevalonate diphosphate decarboxylase)
- MYO1E (myosin IE)
- NAG18
- NCS1 (neuronal calcium sensor 1)
- NDE1 (nudE neurodevelopment protein 1)
- NOL10 (nucleolar protein 10)
- OR7E156P (olfactory receptor family 7 subfamily E member 156 pseudogene)
- PCYT2 (phosphate cytidylyltransferase 2, ethanolamine)
- PIM2 (Pim-2 proto-oncogene, serine/threonine kinase)
- PITX2 (paired like homeodomain 2)
- PLA2G2A (phospholipase A2 group IIA)
- PLCB3 (phospholipase C beta 3)
- PLTP (phospholipid transfer protein)
- RAB3IL1 (RAB3A interacting protein like 1)
- RELB (RELB proto-oncogene, NF-kB subunit)
- RHBDF1 (rhomboid 5 homolog 1)
- RNF122 (ring finger protein 122)
- S1PR4 (sphingosine-1-phosphate receptor 4)
- SALL2 (spalt like transcription factor 2)
- SEMA3G (semaphorin 3G)
- SOX12 (SRY-box transcription factor 12)
- SPHK1 (sphingosine kinase 1)
- SPINT1 (serine peptidase inhibitor, Kunitz type 1)
- STBD1 (starch binding domain 1)
- THAP10 (THAP domain containing 10)
- THEM6 (thioesterase superfamily member 6)
- TIGD6 (tigger transposable element derived 6)
- TMEM120B (transmembrane protein 120B)
- TMEM140 (transmembrane protein 140)
- TMEM212 (transmembrane protein 212)
- TNFRSF13B (TNF receptor superfamily member 13B)
- TPM3 (tropomyosin 3)
- TRPS1 (transcriptional repressor GATA binding 1)
- TRPV1 (transient receptor potential cation channel subfamily V member 1)
- UBE2O (ubiquitin conjugating enzyme E2 O)
- UPP1 (uridine phosphorylase 1)
- USB1 (U6 snRNA biogenesis phosphodiesterase 1)
- ZBTB25 (zinc finger and BTB domain containing 25)
- ZNF492 (zinc finger protein 492)
- ZNF671 (zinc finger protein 671)
- ZNF813 (zinc finger protein 813)
